# FZD6 knockdown 96h A549

Organism: Homo sapiens
Source: Enrichr library L1000 Kinase and GPCR Perturbations
Set type: genes differentially expressed after knockdown, knockout, mutation or overexpression of the named gene
Resource: https://clue.io/

Up-regulated or higher (300):
ABCA2, ABCB11, ABCG5, ABO, ACTA2, ACVR1B, ADARB2, ADD2, ADH1A, AFDN, AGRP, ALDH1L1, AMBRA1, AMPD3, APAF1, APOC4, APOF, ARHGAP26, ATP2B2, ATP8B3, AVPR1A, B3GALT1, B4GALT1, B4GALT6, B9D2,
BCKDK, BHLHE40, C1QTNF1, C5AR2, CACNA1G, CACNA2D1, CACTIN, CASS4, CBX8, CCNP, CD19, CD248, CFAP70, CFHR2, CHD1L, CHRNA6, CIITA, CIRSR, CNNM2, CNOT6, CNOT9, COQ8B, CPLANE2, CREBBP, CRTC1,
CSF1, CSN1S1, CUL3, CYLD, DHX34, DLGAP4, DPP8, DPYSL4, DRICH1, EFNA4, EIF2S3, ELF5, ELP6, ELSPBP1, EML3, EPM2A, ERCC2, ERN2, EVI5, EXTL1, F11, F9, FAM204A, FAM86C1P, FBXL18,
FBXO2, FBXO21, FLT3, FLT4, FOXJ2, FSCN2, GADD45GIP1, GBX1, GBX2, GDPD2, GHRHR, GJA5, GMEB2, GPLD1, GPR27, GPR31, GPRC5B, GPX5, GRM8, GTPBP1, H2BC15, H6PD, HCRTR1, HDLBP, HEYL,
HIVEP3, HNRNPUL2, HOXD11, HPS6, HSPA9, IFT54, IGHV5-78, IL25, INPP5B, IRX5, ITSN2, JPT2, JRKL, KBTBD2, KCNQ4, KIAA0930, KLF8, KLHL21, KLHL22, LARP4, LASP1, LATS1, LCMT1, LCT, LECT2,
LINC01558, LLGL1, LMTK2, LOC100130741, LOC100131510, LOC100507164, LPAR4, MACROH2A1, MANEA, MAP3K11, MAPK3, MAPK8, MATN1, MBL1P, MBTD1, MCM3AP, MED25, METAP2, METTL2B, MFSD12, MKRN3, MPIG6B, MRAS, MRPL12, MRPL40,
MRTFA, MTHFSD, MTOR, MTRF1, MUC7, MVK, MYB, MYCNOS, MYH15, MYO1C, NCOA1, NDST1, NENF, NEUROG1, NFKB2, NFS1, NMT1, NOL9, NOS3, NPHP1, NTSR2, NUDT21, NXPE4, NXPH4, NYX,
OMG, OR3A1, P2RX1, PACS1, PAFAH1B3, PANK4, PARK7, PAX2, PCDHB12, PCNX2, PDE6B, PDIA6, PDK2, PHLPP1, PIK3CB, PIK3R3, PLA2G2F, PLA2G4A, PLIN2, PLXND1, POLL, POM121L2, PPARA, PRDM10, PRDM16,
PRDM2, PRPF31, PRPSAP2, PRR14L, PSME3IP1, PTPRO, PWP2, PYGL, QSER1, R3HCC1L, RAD9A, RASAL2, RASSF4, RASSF7, RCOR3, RHBDL1, RNF2, RNF39, RPL13, RPLP2, RPS10, RPS15, RPS20, RPS3, RPS6,
RPS6KB1, RREB1, RRP12, RUNX1, RUSC2, RXFP3, SBNO1, SEPTIN2, SFSWAP, SLC22A2, SLC25A22, SLC2A11, SLC2A4, SLC2A6, SLC39A6, SLC5A6, SLC6A15, SLC7A5, SLCO1A2, SMAD9, SNX27, SNX6, SOX12, SPACA1, SPINT3,
SSH3, SSR3, STAU1, STRN3, SUMO4, SYNGR3, SYNJ2, TAAR5, TAB1, TAF1, TAF13, TAF5L, TAPT1, TAS2R9, TBL3, TBXT, TEF, TESPA1, TET3, TEX28, THAP7, THRA, TLK2, TMEM144, TMEM177,
TMEM186, TMEM63A, TRAF3IP2, TRIM33, TRPV5, TUB, TUBB3, TXNRD1, UBR7, UCP1, VAC14, VCPIP1, VPS35, VPS53, WNT8B, WSCD2, XIAP, YY2, ZCCHC14, ZMAT5, ZNF221, ZNF292, ZNF345, ZNF549, ZNF768

Down-regulated or lower (300):
AACS, ADAM30, ADRA1A, ADTRP, AFAP1, AFF1, AKAP11, AKR1A1, AMIGO2, ANAPC1, ANKMY1, ANKRD26, ANXA4, AP2S1, APBB1, APOBEC2, APPL2, ARF3, ARFRP1, ARK2N, ARL5A, ASB1, ASF1B, ASMT, ATP1B1,
ATP5F1B, ATP5MF, ATP6V0A2, ATXN7L1, BAP1, BIN3, BMP8B, BMPR2, BORA, BRSK2, BSN, BTN1A1, C10orf88, C1D, CA5BP1, CACNA1A, CACNG1, CASP4, CAT, CAV1, CCDC88C, CD3G, CDC23, CDC25B, CDCA8,
CDH19, CDK16, CDK20, CDK5, CDKN2D, CFAP74, CLEC4M, CLIP1, CNTN2, CORO7, COX8A, CPS1-IT1, CRYGA, CSRP3, CTAGE1, CTDSPL, CUBN, CUL9, CYLC1, CYLC2, DCAF11, DCAF15, DDX39A, DDX51, DGKE,
DHX58, DPAGT1, DR1, DRG1, EGOT, EMSY, ENOPH1, ENTPD2, EPHX3, ERAP1, ETV1, EXOG, FAM110D, FAM53C, FAT4, FBXO24, FGB, FHIP2B, FLJ13224, FRG1, FRMD4B, FRYL, FTSJ1, GABRG3, GALK2,
GAPDH, GARS1, GDF15, GJA9, GJB1, GJB5, GK2, GLI1, GLP2R, GLRA1, GPD2, GPR135, GPR25, GRIP2, GRM1, GUCY2F, HCN4, HDAC4, HGD, HIF1AN, HMBS, HPRT1, HRC, HS3ST3B1, HSD3B1,
IGFALS, IL22, IL26, IRS1, ISCU, ITGB5, JADE3, JAK3, KATNA1, KCNC2, KDM4D, KHK, KIAA1654, KIFC3, KIR2DS5, KLHL3, KLK15, KRT37, LGALS8, LIG3, LINC00574, LOC100499177, LSM4, LSM5, LYZL6,
MAGEH1, MBD1, MC3R, MED22, METTL5, MGMT, MIOS, MKRN1, MLEC, MNAT1, MOGAT2, MRE11, MRPS30, MTMR6, MTMR9, MXRA7, NAALADL1, NCKAP1, NCOA3, NDUFAB1, NDUFB2, NECTIN3, NEUROG3, NHEJ1, NKX6-1,
NSMCE4A, OAZ1, OGG1, OPRL1, OR12D3, OR5I1, OR7A17, OR7C2, OR7E19P, OSBPL10, P2RY10, PAGE1, PAK1, PAK6, PAPOLA, PARD3, PCDHA3, PCF11, PCNP, PDLIM2, PFKFB2, PGK2, PIK3C2G, PIN1P1, PIWIL2,
PLK4, PLSCR1, PMM2, PMVK, POLD3, POLDIP3, POLG, POMT1, POU6F1, PPARD, PPP2CB, PRDM5, PRPS1L1, PRRC2A, PTCH1, PTTG3P, PUDP, PYGO1, R3HCC1, R3HDM1, RAB28, RAMP2, RASSF9, RETREG1, RETREG2,
RGS11, RND1, RPLP0, RRAS, RTL10, S100A4, SCFD1, SELENOF, SERP1, SFT2D2, SLC12A3, SLC38A4, SLC4A4, SLC7A7, SLC9A5, SLCO2B1, SLCO5A1, SNRPA1, SOX30, SPCS1, SPEF1, SPRR2C, SREBF2, ST8SIA5, STAG3L1,
STEEP1, STXBP6, SVEP1, TAAR2, TAF4, TASP1, TAX1BP1, TBX5, TBXAS1, TCP10L3, TECPR2, TEX261, TEX264, TIMM17B, TMEM115, TMEM238L, TNFRSF21, TNPO2, TPM1, TRIM14, TRIM38, TRMT1, TRPA1, TSPOAP1, TSSK1B,
TTC23, TXNRD2, UBR2, USP46, UVRAG, VGLL3, VPS54, WDR11, XK, XRCC1, YME1L1, YY1AP1, ZBP1, ZDHHC4, ZDHHC6, ZFTRAF1, ZNF239, ZNF280A, ZNF3, ZNF510, ZNF623, ZNF639, ZNF696, ZNF7, ZNF76
